Experiment: linc1456 experiment 114
Species: Mus musculus
Database: LncRNA2Target, expression changes after lncRNA knockdown or overexpression

Genes that go up (470):
1600014C23Rik 2410137M14Rik 4930592I03Rik 5430414B19Rik A2m Aard Aars2 Abcf3 Acaa1a Acacb Acap1 Aco2 Acot8 Acox3 Acp6 Acsbg3 Acss2 Actr3b Adad2 Adam19 Adap2 Adck1 Adgre5 Adissp Ahsg
AI467606 Aifm2 Aire Ak7 Akap10 Aldh3b1 Aldh3b2 Alox12 Alpk3 Amacr Amhr2 Amn Anapc7 Angel1 Ankrd35 Ankzf1 Anpep Ap5z1 Aplp1 Apobec3 Aqp3 Arid5a Arrdc2 As3mt Asgr2
Ash2l Asrgl1 Ass1 Atg2a Atp1a2 Atp23 Atp6v0a4 Atp6v0d1 Atp6v0e2 Aurkc BC030867 BC055324 Bcl2l14 Bdkrb2 Bicral C2cd4b Ca13 Ca6 Camk1d Cars2 Castor1 Casz1 Catsperz Cbfa2t2 Cbln1
Ccdc141 Ccnb1ip1 Ccpg1 Cd6 Cd79b Cdk16 Cdk20 Cdo1 Cdyl2 Cenpm Cfap144 Cfap263 Cfap45 Cfap52 Cfap91 Chchd10 Chchd5 Clcnkb Clps Clstn3 Cnnm2 Cnot10 Cog4 Commd4 Comtd1
Coq6 Coq8a Coq9 Cox6b2 Cplx1 Cpn1 Cpne5 Cpne9 Cpsf4l Crabp1 Creb3l3 Crtac1 Crybb3 Crybg2 Csad Csl Cspg5 Cysrt1 D630039A03Rik Dalrd3 Dazl Dcp1b Dennd2c Dennd6b Dlgap3
Dmap1 Dmrt1 Dmrtc2 Dnah2 Dnajc4 Dnm1 Dnmt3l Dpp4 Dpp7 Dppa2 Drc1 Drc3 Dus2 Dync2i2 E130202H07Rik E2f1 Ech1 Eif1ad7 Eif3k Elmod3 Engase Enpp4 Entpd5 Ephb2 Ephx2
Ero1b Etfb Etfrf1 Exosc5 F2 Fam114a2 Fam217b Fam78a Fancc Fanci Fblim1 Fbxo15 Fbxo7 Fgd1 Fgfr4 Fgg Fig4 Fn3k Fntb Galnt6 Galnt9 Galt Gcdh Gfus Ggt1
Ggt6 Gjb3 Gjb4 Gjb5 Glb1 Gltpd2 Gm7789 Gna15 Gpat2 Gpd1 Gpx2-ps1 Grtp1 Gsdma Gstm1 Gtf2a1l Gtsf1 Gtsf1l Guca1a Hal Hdac10 Hdac11 Hdac6 Hddc3 Higd2a Hk1
Hkdc1 Hmbs Hnf1a Hoxb3 Hscb Hspb1 Idh3g Ifi30 Ifitm1 Ifitm2 Ift38 Ift88 Igfals Igsf21 Igsf23 Impa2 Inhca Inpp5d Irak3 Itgb7 Itk Itpka Jak3 Jmjd7 Kank3
Kat6b Kcnj12 Kcnk5 Kcns3 Khdc3 Kit Klc4 Klf11 Klk1b3 Kremen1 Krt17 Lactb2 Lag3 Lama1 Ldb1 Ldhd Lgals4 Lmx1b Lncenc1 Lonp1 Lrrc15 Lrrc2 Lrrc31 Lrriq4 Ly75
M1ap Mael Mageb16 Mageb4 Map1lc3b Map2k6 Mapt Masp2 Mast3 Matn2 Mb Mblac2 Mcf2 Mcph1 Mei1 Meltf Mib2 Mief1 Miox Mlh3 Mmrn2 Mms19 Morc1 Morc3 Mov10
Mrnip Mrps10 Mslnl Mt1 Mtus2 Mxd3 Mybl2 Mybpc3 Myl4 Myl7 Myom2 N4bp3 Ncf2 Ndufa3 Ndufb4 Ndufs7 Nedd4l Neurl1a Nfx1 Niban1 Nit2 Nme6 Nos1 Nos3 Noxred1
Nr2c2ap Nrn1l Ntpcr Nudt16l1 Oasl1 Odad3 Ooep Oplah Or12j4 Osbpl10 Osgep Ost4 Oxa1l Pabir2 Padi2 Padi6 Parp16 Parvb Pdcd2l Pdcl2 Pemt Pepf Pex10 Pex13 Pex16
Pgghg Pgpep1l Phf11d Phf19 Phlda2 Pias4 Pip4p1 Pipox Piwil2 Pla2g10 Pla2g6 Platr26 Plekhb1 Plekhg4 Plin4 Plod1 Pltp Plxdc1 Pmel Pnkp Polr1h Polr2e Pomt1 Pot1b Ppdpf
Ppfia3 Ppip5k1 Pramel13 Prdm16 Prmt8 Prmt9 Prx Psma8 Ptdss2 Ptgds Ptges Pxmp4 Qprt Qrsl1 Qsox2 Rab39a Rabggta Reep6 Reg2 Rfx2 Rhox13 Rinl Rmnd5b Rnf126 Rnf32
Rnf40 Rogdi Rpap1 Rpusd3 Rundc3a S100a14 Samd1 Scarb1 Scrn3 Sec14l2 Selplg Septin1 Sgf29 Sh3rf3 Shmt2 Shpk Slc11a1 Slc12a8 Slc25a1 Slc25a13 Slc2a8 Slc34a3 Slc9b1 Snx20 Sohlh2
Sord Spata31d1a Spats1 Spink2 Spn Stac2 Stag3 Stat6 Sult6b1 Susd2 Syce1 Syngr1 Tars3 Tasor Tcl1 Tcp11 Tead4 Tekt1 Tent5c Tescl Tfeb Tfr2 Thrsp Thumpd3 Tle6
Tm7sf2 Tm7sf3 Tmco4 Tmem213 Tmem231 Tmem64 Tmprss5 Tnpo2 Tom1 Traf1 Trap1 Trappc8 Trim63 Triml1 Trmt1 Tspan1 Ttc38 Ttc7 Tuba3a Tulp2 Twf2 Tyk2 Ube2d-ps Ubxn11 Uchl1
Ucp2 Ulk1 Uqcc6 Ush1c Utf1 Vax2 Vil1 Vwf Wscd2 Xab2 Xrcc1 Yif1b Zap70 Zbed4 Zbtb48 Zfp346 Zfp57 Zkscan5 Zmynd15 Zscan4c

Genes that go down (220):
Limd2 Osbpl5 Cfap299 Tuba1a Trio St7 Flna Tmem198b Tap2 Itgb5 Amotl2 Fhl2 Map3k15 Armcx3 Arf3 Arl4c Efna5 Serpinh1 Pxdc1 Cox16 Lpar2 Sall2 Unc45b Plxnb1 Cald1
Tagln Sh3bgrl Trim67 Nab1 Polr3g Unc5b Kbtbd2 Dock11 Tubb6 Rims2 Paip1 Hmgn2 Echs1 Hunk Tmem185a Pls3 Vasn Clip1 Fnip2 Mal2 Efnb2 Fndc3c1 Piezo2 Dph3 Homez
Ppp1r14b Snx7 Wnt5b Myadm Pou3f1 Socs6 Tpst1 S100a10 Gpc1 Fgf5 Cd24a Vwa5a Tapbpl Spata13 Nudcd2 Dusp14 Bod1 Fkbp1a Tnpo1 Twist1 Tpm4 Retreg2 Amfr Selenoi Gap43
Ssbp3 Samd4 Lypd6b Osgin2 Ncbp3 Pfn2 Irs1 Rbbp7 Pitpnb Stx12 Lsr Cnot7 Prep Spop Sdc2 Prtg Slc39a11 Reep5 Psme2 Sulf1 Nab2 Fosl2 Rtl8b Vamp7 Ptp4a2
Setd7 Lats2 Pja2 Dusp6 Tapbp Rras2 Notch2 Casp8 Creb3l2 Gatad1 Hmgb3 A930004D18Rik Cgrrf1 St6gal1 Spopl Ptpn13 Bcl2 Spin2c Actg1 Bex2 Fam199x Gulp1 Fnd3c2 Top2b Rxylt1
Mmadhc Pid1 Siral2 Adam9 Pxdn Prickle1 Mettl6 Bora Tmod2 Ppp4r4 E2f7 Phlda3 Rbm4 Mid1ip1 Zxdb Ube2e1 9230114K14Rik Ca2 Ccdc80 Cers2 Ahnak 2610008E11Rik Thbs1 Ptpra Zfp608
Yaf2 Epha1 9130008F23Rik Gja1 Pou3f3 Khdrbs1 Carmil1 Zdbf2 Vash2 Slitrk6 Tfb2m Zmynd8 Arpc5 Marcks Eif4h Nt5e Vopp1 Pmaip1 Dbndd1 Cyp20a1 Zfp251 Tcf7l1 Lpar6 Erap1 Ptbp2
Pphln1 L3mbtl3 Armcx2 Nudt11 Lysmd2 Has2 Top1 Dcun1d5 Cyrib Cachd1 Dll3 Farp1 Lrrc8c Psmb10 Sertad4 Ids Slain2 Gng10 Pcdh18 Crip2 Tceal8 Fam171b Cask Rbms1 Egr1
Wls Pgap4 Rnd3 Cdc42ep1 Dsel Capn2 Tma7 Hnrnpr Cdk6 Zcchc12 Ap1ar Ro60 Srf Ghr Smarca1 Cnn2 Ube2e2 Cpm Pdzrn3 Ifngr1
